DOK3
Homo sapiens, Harmonizome dataset LINCS L1000 CMAP CRISPR Knockout Consensus Signatures

docking protein 3.  (NCBI Entrez Gene Database, 79930)

Link: https://ncbi.nlm.nih.gov/gene/79930
Set type: gene perturbation
Association: gene-gene associations by differential expression of gene A following perturbation of gene B
Measurement: gene expression by L1000 assay

Increased expression (250):
CA2, PITX3, NTS, LGALS13, CD200, LMNB1, BMP4, RPS4Y1, DLK1, MNDA, TSPYL5, POLE2, GJA1, PLAT, TFF1, SRC, DLGAP5, GCA, BIRC5, TCN1, KIF20A, CXCL12, GATM, PBX1, OLFM4,
NUCKS1, CEP15, CCNA2, RAD23B, SELL, ID4, NUDT21, PDE4B, BBOX1, SERPINB9, ALCAM, IGFBP2, CDCA4, TRIB2, DUT, RGS4, MDFIC, CRABP2, IMPDH2, DPYSL3, ALDH1A2, ARID4A, DLST, FAR2, FCER1A,
TRMT5, CADPS2, CETN2, SLC4A4, SPON1, OIP5, DPYD, GAS1, NR2F1, CCNF, CPVL, SSBP2, TFDP1, PRPF4, KCNJ2, VBP1, TM6SF1, ACAT2, PDIA3, CASP1, MMP12, PAK1, MTHFD1, ANXA1, DOK5,
AK4, SPARC, LIG1, S100A12, TCF21, TPBG, CEACAM5, ERAP2, PLSCR4, MAP2K6, FKBP10, NPR3, LAPTM5, SALL2, GET1, GYPC, HAUS4, SMC2, PRKCA, GREB1, CNN3, CDC42, TACSTD2, ABHD10, NEBL,
CDH3, ANXA6, LEPR, NUSAP1, MEIS2, IFRD2, ESR1, VCAM1, LTA4H, CHEK2, AMMECR1, SRGN, CD300A, ITGA4, RCN2, SRSF1, IGFBP4, ENPP4, GIMAP6, TYRP1, THYN1, SNCA, ANOS1, ICMT, GPR65,
HS3ST1, FCGBP, PRDX2, CDC20, FCN1, C9orf40, NTRK2, SULT1B1, SET, FZD1, EXTL2, TMEM47, KRT15, DAXX, CPA3, SLC17A3, B3GNT2, NUP37, ASPM, DACH1, LTF, SLC35A5, CLC, UNC13B, NMU,
SLC47A1, NDC1, SPRY2, BNC2, TFF3, THAP10, SLC2A4RG, ADGRL2, THBS1, PLPBP, COQ2, RBBP8, CFI, FAM171A1, AMD1, TARBP1, CDKN2C, GASK1B, EIF3I, LMO2, SNUPN, PRC1, TDP1, CHI3L1, DCUN1D4,
PCLAF, PRKD1, NDN, MARCKS, ALDOC, PCYOX1L, NES, GTPBP8, LSM2, NQO2, DEPDC1, FST, CD48, KIF15, MTMR11, MAP3K5, DTWD1, PRIM1, CDKN3, GINS1, ELANE, RNASE6, CEP55, NCAPG2, ECHDC2,
SRPX2, ACE2, KIF18B, MSMO1, MLF1, KIF4A, HMMR, COPS4, PRKDC, STOML2, SKIC8, SHOX2, NR2F2, SAMSN1, ADORA2B, GIMAP4, RLIG1, PRR16, TLE4, NEIL3, IDH2, ASCL1, IMPA2, TMEM38B, DCHS1,
GPR37, CCNG1, ERLIN2, ACSM3, FTO, RSL24D1, CEACAM8, PTPRZ1, CXCL14, GEMIN2, UNG, SAXO6, TMX1, ISL1, IFITM2, PTGER4, DLD, KLK10, CD302, CYP26A1, TRIP13, HADHA, TTK, TXNDC9, CDH11

Decreased expression (249):
AKR1C2, APOD, HSPA1A, AKR1C1, PERP, HSPB1, CDKN1A, MT1X, NUDT9, S100A11, KRT7, FN1, HMOX1, FTH1, HSPB8, AMDHD2, KRT14, XIC, CRYAB, MIR22HG, QPRT, SQSTM1, IGF2R, STK26, PKD1P1,
CLEC3B, CXCL13, GADD45A, MGLL, GNA11, MT1G, NEAT1, STK39, KYNU, FGG, MVP, MT1M, GPNMB, CCL21, DSP, SLC38A1, MAGEA3, IGF2BP3, SPRED2, H2BC12, ABCG1, COL9A3, EFNA1, KRT17, DNAJB2,
CTSA, SLC2A6, IL32, GPX3, SLC20A1, FAIM, TNFRSF10B, SNAP25, NPC1, ITGAV, AKAP8L, RELB, SFTPB, ERBB3, L1CAM, SERPINB2, MXD4, MAP1LC3B, MYO10, TNIP1, RAB9A, TAX1BP3, LAMB3, NDRG1, HIP1R,
GPRC5A, HSPA6, PLXNB2, WASL, ASPH, SMAD7, RGS16, MICAL1, SKIC2, INPP4B, MET, BIK, RRAGC, FSTL3, PMEPA1, CCNG2, OSBPL2, ENAH, BSG, ACSL1, NPIPA1, FUCA1, SIK1, POLDIP2, OSBPL10,
TIMM17B, CCL20, MBNL2, LUM, PRKCZ, BRD4, AKR1B10, CLU, CDC34, PPFIA1, TUFT1, LRP4, ASS1, TUBA4A, ATP6V1F, CADM1, APOB, MLLT11, HOMER3, PIEZO1, UCP2, SDC4, ASAH1, BTG2, SLC30A1,
GNAS, MICALL1, PXDC1, AP5Z1, CHPF2, CD79A, PEG10, FGA, ZIC1, RAMP1, PHLDA2, INPPL1, FADS3, FAM110B, TGFB1, HK2, TTR, TSPAN13, ITPR3, TRIO, LGALS3BP, TXNRD1, NUPR1, NOTCH2NLA, TIPARP,
TGFBI, WDR45, SV2B, LRRFIP1, CDA, SLC31A2, CLCN7, DDA1, LIMS1, PLEC, TSC22D1, NFATC3, IFI27, KLC1, BCL3, AKAP9, MT1F, YTHDF1, IPO13, TIMP3, MAGEA1, MAGEA12, CEBPB, GSDME, PARP12,
PIM2, RABEP2, MAOA, ATP9A, MT1H, HECA, CTTN, MXRA7, C11orf24, PICALM, GRINA, BMP2, CAB39, ACSL3, KCTD5, FHL2, DNAJC2, RRAD, CACNA1A, RBM47, POLR2D, UPK1B, AZGP1, PLA2G2A, COL4A2,
DEF8, TYMP, ARHGEF40, FGB, TRIB1, SPHK1, CDIPT, POU2AF1, KLHL21, H1-2, CCL19, STK25, TLE5, WDR13, PLXND1, SDCBP, MNT, SLC29A1, HACD2, ACTN4, DGKD, PXN, ECM1, CLTB, TNFRSF12A,
H2BC5, PALLD, ULK1, LAMC2, NVL, CIDEC, CCN3, PHLDA3, AIM2, IFI6, LBH, GLRX, ITSN2, ELF4, NIT1, GALE, SPOCK1, ATP1B3, GLS, COL6A2, PTK2B, AKR1B1, MAFB, ABL1
